Organism: Homo sapiens
Source: Harmonizome dataset NIBR DRUG-seq U2OS MoA Box Gene Expression Profiles
Set type: drug perturbation
Association: gene-drug perturbation associations by differential expression of gene following drug perturbation
Measurement: gene expression by RNA-seq

Increased expression (1):
PPDPF

Set: CA-08-ON66_10uM
Dose=10uM, 3-Cyano-5-(trifluoromethyl)benzyl 4-(4-(1H-1,2,3-triazol-4-yl)butanamido)piperidine-1-carboxylate, Autotaxin inhibitor targeting ENPP2 (Novartis, 86722709)
Link: https://pubchem.ncbi.nlm.nih.gov/compound/86722709
